CPC006 SKM1 6H-vx-680-10.0
Homo sapiens, Enrichr library LINCS L1000 Chem Pert

Set type: genes differentially expressed after treatment with a drug or compound
Resource: https://clue.io/

Up-regulated or higher (117):
- AAGAB (alpha and gamma adaptin binding protein)
- ADCK2 (aarF domain containing kinase 2)
- ADGRG1 (adhesion G protein-coupled receptor G1)
- AKAP13 (A-kinase anchoring protein 13)
- ALPG (alkaline phosphatase, germ cell)
- ANKRA2 (ankyrin repeat family A member 2)
- APBB2 (amyloid beta precursor protein binding family B member 2)
- APIP (APAF1 interacting protein)
- APOE (apolipoprotein E)
- ASGR2 (asialoglycoprotein receptor 2)
- ATAD2 (ATPase family AAA domain containing 2)
- ATP6V0A1 (ATPase H+ transporting V0 subunit a1)
- BATF (basic leucine zipper ATF-like transcription factor)
- BAZ2A (bromodomain adjacent to zinc finger domain 2A)
- C2CD5 (C2 calcium dependent domain containing 5)
- CACNG5 (calcium voltage-gated channel auxiliary subunit gamma 5)
- CACTIN (cactin, spliceosome C complex subunit)
- CALU (calumenin)
- CAPN10 (calpain 10)
- CAV2 (caveolin 2)
- CCKBR (cholecystokinin B receptor)
- CCND2 (cyclin D2)
- CCZ1 (CCZ1 vacuolar protein trafficking and biogenesis associated)
- CDC14A (cell division cycle 14A)
- CDHR1 (cadherin related family member 1)
- CEP68 (centrosomal protein 68)
- CEP97 (centrosomal protein 97)
- CFAP410 (cilia and flagella associated protein 410)
- CHRDL1 (chordin like 1)
- CIZ1 (CDKN1A interacting zinc finger protein 1)
- CLEC4A (C-type lectin domain family 4 member A)
- CLIP1 (CAP-Gly domain containing linker protein 1)
- CLTA (clathrin light chain A)
- CLU (clusterin)
- COPZ2 (coat protein complex I subunit zeta 2)
- COX7A2 (cytochrome c oxidase subunit 7A2)
- CRYZ (crystallin zeta)
- CYBB (cytochrome b-245 beta chain)
- CYP1A2 (cytochrome P450 family 1 subfamily A member 2)
- DAPK1 (death associated protein kinase 1)
- DBP (D-box binding PAR bZIP transcription factor)
- DDR2 (discoidin domain receptor tyrosine kinase 2)
- DENR (density regulated re-initiation and release factor)
- DHRS3 (dehydrogenase/reductase 3)
- DKFZP434A062 (uncharacterized LOC26102)
- DNAJC6 (DnaJ heat shock protein family (Hsp40) member C6)
- DNMT1 (DNA methyltransferase 1)
- DSG2 (desmoglein 2)
- DTX2 (deltex E3 ubiquitin ligase 2)
- DYNC1LI2 (dynein cytoplasmic 1 light intermediate chain 2)
- EDNRB (endothelin receptor type B)
- ENSA (endosulfine alpha)
- EPHX2 (epoxide hydrolase 2)
- ERLIN1 (ER lipid raft associated 1)
- ETV2 (ETS variant transcription factor 2)
- FTSJ1 (FtsJ RNA 2'-O-methyltransferase 1)
- GAPDH (glyceraldehyde-3-phosphate dehydrogenase)
- GJB3 (gap junction protein beta 3)
- GPHN (gephyrin)
- GPRASP3 (G protein-coupled receptor associated sorting protein family member 3)
- H2BC8 (H2B clustered histone 8)
- H3C3 (H3 clustered histone 3)
- HMBS (hydroxymethylbilane synthase)
- HUNK (hormonally up-regulated Neu-associated kinase)
- HUS1 (HUS1 checkpoint clamp component)
- IDUA (alpha-L-iduronidase)
- IFNW1 (interferon omega 1)
- IFT122 (intraflagellar transport 122)
- IFT81 (intraflagellar transport 81)
- IGF2BP2 (insulin like growth factor 2 mRNA binding protein 2)
- IGHM (immunoglobulin heavy constant mu)
- IPO9 (importin 9)
- ITGA2B (integrin subunit alpha 2b)
- ITGA4 (integrin subunit alpha 4)
- ITIH4 (inter-alpha-trypsin inhibitor heavy chain 4)
- ITPR1 (inositol 1,4,5-trisphosphate receptor type 1)
- KAT8 (lysine acetyltransferase 8)
- KBTBD11 (kelch repeat and BTB domain containing 11)
- KHDRBS1 (KH RNA binding domain containing, signal transduction associated 1)
- KLF9 (KLF transcription factor 9)
- KLHL26 (kelch like family member 26)
- KNG1 (kininogen 1)
- LAMP2 (lysosome associated membrane protein 2)
- LILRA5 (leukocyte immunoglobulin like receptor A5)
- MAP7D1 (MAP7 domain containing 1)
- MARS1 (methionyl-tRNA synthetase 1)
- MIA2 (MIA SH3 domain ER export factor 2)
- MPZL1 (myelin protein zero like 1)
- NAXD (NAD(P)HX dehydratase)
- NOX4 (NADPH oxidase 4)
- NPRL3 (NPR3 like, GATOR1 complex subunit)
- NRXN3 (neurexin 3)
- NTRK2 (neurotrophic receptor tyrosine kinase 2)
- ODAD2 (outer dynein arm docking complex subunit 2)
- OGT (O-linked N-acetylglucosamine (GlcNAc) transferase)
- OR10J1 (olfactory receptor family 10 subfamily J member 1)
- OSM (oncostatin M)
- PEX1 (peroxisomal biogenesis factor 1)
- PLPBP (pyridoxal phosphate binding protein)
- PREP (prolyl endopeptidase)
- PRPF18 (pre-mRNA processing factor 18)
- PTGDR (prostaglandin D2 receptor)
- PUS7L (pseudouridine synthase 7 like)
- RPS16 (ribosomal protein S16)
- SFRP1 (secreted frizzled related protein 1)
- SHTN1 (shootin 1)
- SOS2 (SOS Ras/Rho guanine nucleotide exchange factor 2)
- SYNRG (synergin gamma)
- TAFAZZIN (tafazzin, phospholipid-lysophospholipid transacylase)
- TBC1D1 (TBC1 domain family member 1)
- TJAP1 (tight junction associated protein 1)
- TNK2 (tyrosine kinase non receptor 2)
- TRIM13 (tripartite motif containing 13)
- UGDH (UDP-glucose 6-dehydrogenase)
- ULK2 (unc-51 like autophagy activating kinase 2)
- ZKSCAN5 (zinc finger with KRAB and SCAN domains 5)
- ZNF407 (zinc finger protein 407)

Down-regulated or lower (108):
- ABHD2 (abhydrolase domain containing 2, acylglycerol lipase)
- ABLIM1 (actin binding LIM protein 1)
- ACAT1 (acetyl-CoA acetyltransferase 1)
- ACRV1 (acrosomal vesicle protein 1)
- ADRB3 (adrenoceptor beta 3)
- AKR1C1 (aldo-keto reductase family 1 member C1)
- ALX3 (ALX homeobox 3)
- AOAH (acyloxyacyl hydrolase)
- APEH (acylaminoacyl-peptide hydrolase)
- APOA1 (apolipoprotein A1)
- ARL6IP4 (ARF like GTPase 6 interacting protein 4)
- BCL2 (BCL2 apoptosis regulator)
- BLMH (bleomycin hydrolase)
- BSPRY (B-box and SPRY domain containing)
- BTC (betacellulin)
- BZW1 (basic leucine zipper and W2 domains 1)
- CACNB3 (calcium voltage-gated channel auxiliary subunit beta 3)
- CAPG (capping actin protein, gelsolin like)
- CASP2 (caspase 2)
- CCNF (cyclin F)
- CCPG1 (cell cycle progression 1)
- CDC45 (cell division cycle 45)
- CDH19 (cadherin 19)
- CDH2 (cadherin 2)
- CDK10 (cyclin dependent kinase 10)
- CDK5RAP3 (CDK5 regulatory subunit associated protein 3)
- CEP57 (centrosomal protein 57)
- CEP83 (centrosomal protein 83)
- CEP85 (centrosomal protein 85)
- CHAT (choline O-acetyltransferase)
- CHMP6 (charged multivesicular body protein 6)
- CIRBP (cold inducible RNA binding protein)
- COASY (Coenzyme A synthase)
- COG7 (component of oligomeric golgi complex 7)
- CORIN (corin, serine peptidase)
- CPNE6 (copine 6)
- CREBBP (CREB binding lysine acetyltransferase)
- CSRNP2 (cysteine and serine rich nuclear protein 2)
- CSRP2 (cysteine and glycine rich protein 2)
- CYP20A1 (cytochrome P450 family 20 subfamily A member 1)
- CYP27B1 (cytochrome P450 family 27 subfamily B member 1)
- DDX18 (DEAD-box helicase 18)
- DENND3 (DENN domain containing 3)
- DNAJC24 (DnaJ heat shock protein family (Hsp40) member C24)
- DOC2B (double C2 domain beta)
- DPP6 (dipeptidyl peptidase like 6)
- DPY19L2P2 (DPY19L2 pseudogene 2)
- DUS2 (dihydrouridine synthase 2)
- DUSP3 (dual specificity phosphatase 3)
- ECEL1 (endothelin converting enzyme like 1)
- EED (embryonic ectoderm development)
- EIF4EBP1 (eukaryotic translation initiation factor 4E binding protein 1)
- ENDOU (endonuclease, poly(U) specific)
- EP300 (EP300 lysine acetyltransferase)
- EPB41L1 (erythrocyte membrane protein band 4.1 like 1)
- ESS2 (ess-2 spliceosome associated protein)
- ETV6 (ETS variant transcription factor 6)
- EXTL3 (exostosin like glycosyltransferase 3)
- FBXO9 (F-box protein 9)
- FFAR3 (free fatty acid receptor 3)
- FKBP8 (FKBP prolyl isomerase 8)
- FLNB (filamin B)
- FOXO1 (forkhead box O1)
- GABRE (gamma-aminobutyric acid type A receptor subunit epsilon)
- GAR1 (GAR1 ribonucleoprotein)
- GARS1 (glycyl-tRNA synthetase 1)
- GART (phosphoribosylglycinamide formyltransferase, phosphoribosylglycinamide synthetase, phosphoribosylaminoimidazole synthetase)
- GHRHR (growth hormone releasing hormone receptor)
- GPX1 (glutathione peroxidase 1)
- GRIA3 (glutamate ionotropic receptor AMPA type subunit 3)
- GRM2 (glutamate metabotropic receptor 2)
- H4C5 (H4 clustered histone 5)
- HADHB (hydroxyacyl-CoA dehydrogenase trifunctional multienzyme complex subunit beta)
- HAND2 (heart and neural crest derivatives expressed 2)
- HEMK1 (HemK methyltransferase 1, mitochondrial release factors N(5)-glutamine)
- HGFAC (HGF activator)
- HK3 (hexokinase 3)
- HLA-B (major histocompatibility complex, class I, B)
- HOXA10 (homeobox A10)
- HS3ST1 (heparan sulfate-glucosamine 3-sulfotransferase 1)
- HSP90AB1 (heat shock protein 90 alpha family class B member 1)
- HSPH1 (heat shock protein family H (Hsp110) member 1)
- IGFBP1 (insulin like growth factor binding protein 1)
- IGHM (immunoglobulin heavy constant mu)
- JADE2 (jade family PHD finger 2)
- KCNJ12 (potassium inwardly rectifying channel subfamily J member 12)
- KIF20A (kinesin family member 20A)
- LAMA3 (laminin subunit alpha 3)
- LPGAT1 (lysophosphatidylglycerol acyltransferase 1)
- MELK (maternal embryonic leucine zipper kinase)
- MICALL1 (MICAL like 1)
- MRPL19 (mitochondrial ribosomal protein L19)
- MTERF3 (mitochondrial transcription termination factor 3)
- NIPSNAP1 (nipsnap homolog 1)
- NOL7 (nucleolar protein 7)
- NOLC1 (nucleolar and coiled-body phosphoprotein 1)
- NRAS (NRAS proto-oncogene, GTPase)
- OPLAH (5-oxoprolinase, ATP-hydrolysing)
- RC3H2 (ring finger and CCCH-type domains 2)
- RFX5 (regulatory factor X5)
- RUVBL1 (RuvB like AAA ATPase 1)
- SESN1 (sestrin 1)
- SMNDC1 (survival motor neuron domain containing 1)
- TBXA2R (thromboxane A2 receptor)
- TMEM267 (transmembrane protein 267)
- TNIP1 (TNFAIP3 interacting protein 1)
- TPD52L2 (TPD52 like 2)
- VCAN (versican)
